Organism: Homo sapiens
Source: Enrichr library LINCS L1000 Chem Pert
Set type: genes differentially expressed after treatment with a drug or compound
Resource: https://clue.io/

Up-regulated or higher (21):
- CTH (cystathionine gamma-lyase)
- TSC22D3 (TSC22 domain family member 3)
- PPBP (pro-platelet basic protein)
- DDB2 (damage specific DNA binding protein 2)
- GLUL (glutamate-ammonia ligase)
- ITM2A (integral membrane protein 2A)
- PON3 (paraoxonase 3)
- GAS1 (growth arrest specific 1)
- WIF1 (Wnt inhibitory factor 1)
- DDIT4 (DNA damage inducible transcript 4)
- ACKR3 (atypical chemokine receptor 3)
- TCF4 (transcription factor 4)
- USP6NL (USP6 N-terminal like)
- ENPP1 (ectonucleotide pyrophosphatase/phosphodiesterase 1)
- MX2 (MX dynamin like GTPase 2)
- BEX1 (brain expressed X-linked 1)
- PEG3 (paternally expressed 3)
- TGFBR3 (transforming growth factor beta receptor 3)
- DAPK1 (death associated protein kinase 1)
- TPM2 (tropomyosin 2)
- GMDS (GDP-mannose 4,6-dehydratase)

Down-regulated or lower (12):
- UTP3 (UTP3 small subunit processome component)
- DSP (desmoplakin)
- CDC25A (cell division cycle 25A)
- TNFRSF11B (TNF receptor superfamily member 11b)
- NQO1 (NAD(P)H quinone dehydrogenase 1)
- ANXA3 (annexin A3)
- IER2 (immediate early response 2)
- NAV3 (neuron navigator 3)
- TACSTD2 (tumor associated calcium signal transducer 2)
- ZFP36 (ZFP36 zinc finger CCCH-type)
- CCN1 (cellular communication network factor 1)
- CD24 (CD24 molecule)

Gene list: LJP006 BT20 3H-WZ-4-145-10
